Imiquimod (maleate)_SNU-1
Homo sapiens, Harmonizome dataset Tahoe Therapeutics Tahoe 100M Perturbation Atlas

Imiquimod (maleate) perturbation in SNU-1 cell line (Tahoe Therapeutics)

Set type: drug perturbation
Association: gene-drug perturbation associations by differential expression of gene following drug perturbation
Measurement: gene expression by RNA-seq

Increased expression (100):
GAPDH, ZNF292, HSP90B1, ERO1A, GOLGA4, NAMPT, KMT2E, RBPJ, QKI, TXNIP, TFG, UBA6, RBM39, WAC, RPL13A, RNF145, PPP2R2A, CCNL1, RPS3, PFN1, RPS19, KDM6A, ELOVL5, ECT2, RPL21,
BNIP3, DSTN, GARS1, SSBP2, CNOT6L, RPL3, PUM2, MT2A, PRRC2C, RPL4, RAB1A, ARID4B, NUP58, MLLT10, RNMT, PNISR, NBAS, RPL19, JMJD1C, CDC73, TAF1D, SLMAP, COG5, FTL, RPLP0,
LUC7L3, MORF4L2, HELZ, SETD5, ATOSA, PGK1, GNPDA1, COPA, RPL17-C18orf32, COPB1, PTK2, SRP54, PTBP2, CRIM1, TRA2A, DENND4A, RPS29, RPL27A, EPS8, MAP3K2, RTN4, RPLP2, RPS8, RAB6A, CHD1,
ARID2, CNOT1, PPP1CB, FNDC3B, RPS2, USP3, RPL7A, RPL32, RBM25, ZCCHC7, ASXL1, PFKFB4, SUCO, TMEM41B, B2M, YBX1, SMC3, P4HA1, RSRC2, BCLAF1, SREBF2, NPM1, SEC31A, OGA, RPL11

Decreased expression (100):
AHNAK, PDE4D, PKM, BMP10, VCL, SCD, EGFR, B3GALT1, FOXP1, EEF2, UBC, NBEA, GLI3, IMMP2L, ARL4C, GLI2, IFI16, RBMS3, CCND1, FLNB, TXNRD1, ZMYND8, GSE1, ALDH1A2, MYO5C,
CPED1, SLC38A2, PDE4B, PYGB, NFE2L2, HEG1, PIWIL1, EXOC6B, PRG2, MICAL2, TAS2R14, ATP9B, PTMA, ADAM10, CALM2, TNFRSF11B, RPL23, SLC7A1, ENO1, RPS27A, NPAS2, BPTF, ZNF438, TSC22D1, DOCK1,
AMOTL2, TEAD1, CUX1, POTEF, EIF4G3, S100A4, SPRY4, EZR, TTC28, SMYD3, GALNT5, AGAP1, CYB5B, SPTAN1, SDK1, RPL35A, SFPQ, SLC1A3, ENOX1, SP100, DDX5, FUS, PDE7B, PRUNE2, R3HDM2,
ONECUT2, KLF3, AEBP2, ERCC6L2, SERPINB1, APP, COMMD10, BICD1, GPATCH2L, XKR6, SOX6, PRELID2, ZNF608, PCBP2, LOXL3, MACROD2, SPIDR, PRH1, DIAPH2, CALM1, DIAPH3, PARD3B, NT5C2, HDAC9, NAV2
